Organism: Homo sapiens
Source: KEA3, L1000FWD kinase drug targets library
Content: genes that change under drugs that target the kinase (L1000)

Genes (452):
ACLY, ACTA1, ACTB, ADAMDEC1, ADCY7, ADH1B, ADH5, ADI1, AIMP2, AK1, AK4, AKAP1, AKAP7, AKT3, ALCAM, ALDH8A1, ALDOC, ALOX15B, ALOX5, ALOX5AP, AMDHD2, ANGPTL2, ANKRD6, AOC3, APOD,
AQP1, AQP3, ARF4, ASNS, ASPN, ATOX1, ATP1B1, ATP6V1D, ATP8B1, BAG3, BASP1, BATF, BCAT1, BCHE, BLNK, BNIP3, C1QTNF3, C4BPA, CA12, CALML5, CALR, CALU, CCL18, CCL5, CCND2,
CCNI, CCR2, CD200, CD44, CD52, CDC50A, CDC6, CDH6, CDK19, CDK2AP1, CEACAM6, CEBPA, CEBPZ, CELF2, CEP68, CERS2, CFB, CFI, CHEK1, CHKA, CHORDC1, CHST2, CIRBP, CKAP4, CLDN8,
CNPY3, COL5A1, COMT, COPS7A, COTL1, COX7A1, CP, CPOX, CREB3L1, CRIP1, CRISP3, CRK, CSNK2A2, CSRP1, CST1, CST7, CTAG2, CTPS1, CTSA, CTSK, CTSL, CTSS, CX3CR1, CXCL11, DAPK1,
DCLK1, DCUN1D4, DDIT4, DDX3Y, DHCR24, DIAPH2, DNAJB9, DNAJC12, DSE, DST, DUSP22, DUSP4, EFEMP1, EFNA1, EGLN3, EGR1, EIF4EBP1, ELOVL2, ELOVL6, EMP1, ENPP2, ENTPD1, ENTREP1, EPB41L1, EPB41L4B,
EPHA2, ERGIC2, ESR1, F13A1, F3, FABP4, FAM107A, FASTKD5, FBLN2, FCER1A, FGFBP1, FGFR3, FHL1, FKBP14, FNTA, FOLR1, FOXF1, FOXN3, FOXO1, FST, GADD45B, GALNT12, GBP1, GCLM, GDF15,
GGT5, GLCE, GLIPR1, GM2A, GNPDA1, GNS, GOLGA8H, GOLT1B, GPC3, GPNMB, GPRC5B, GPX4, GRIA2, GSTP1, GTPBP8, HBB, HERC5, HERPUD1, HEXB, HEY1, HLA-DQA1, HLA-DQB1, HLA-E, HOXB2, HSD17B11,
HSPA13, HSPA1A, HSPA6, HSPA8, HSPB8, ID4, IDO1, IFI44L, IGFBP3, IL7R, IMPDH2, IQCK, IRS1, IRS2, ITGA4, ITGA7, ITPK1, ITPRID2, JADE3, JAG1, JCHAIN, JMJD6, KAZN, KCND3, KCNH2,
KCNK3, KDELR2, KDELR3, KIT, KLF6, KLHL21, KLHL24, KLK10, KLK11, KRT10, KRT4, LAMP1, LCP1, LDOC1, LEPR, LETMD1, LIMS1, LMAN1, LOX, LOXL1, LRRC59, LRRN3, LSM1, LSP1, LXN,
LY6E, MAFF, MAGEA3, MAGT1, MANSC1, MAOA, MAP2K5, MAP7, MCL1, MCM5, MDFIC, ME1, MED21, MEIS1, MEIS2, MGAT4B, MGLL, MGP, MID1IP1, MKKS, MLF2, MMP14, MMP9, MOCOS, MPC2,
MPZL2, MRPS16, MTUS1, MUC16, MUC5B, MXI1, MYC, NAMPT, NAV3, NCOA1, NEB, NECAP1, NEDD4L, NEFH, NELL2, NFIB, NFIL3, NFKBIE, NIBAN1, NKX3-1, NME1, NPC2, NQO1, NR1H3, NR2F1,
NR2F2, NR4A2, NUCB2, OAT, OLFM1, OLFML2B, OLFML3, OLR1, OXR1, OXTR, P4HA1, P4HA2, PABPC4, PAWR, PCCB, PCLAF, PCNA, PDLIM3, PDZK1IP1, PELI2, PGAM1, PGK1, PHB1, PHF3, PHGDH,
PIGP, PITX1, PKM, PLA2G2A, PLA2G7, PLAAT3, PLAGL1, PLEKHB1, PLEKHJ1, PLOD1, PLOD2, PLPP3, PMP22, POLE3, POLR1D, POLR3C, POSTN, PPARG, PPFIBP1, PPFIBP2, PPP1R3C, PPP2R3C, PRDX1, PRDX2, PRDX4,
PRKCB, PRKD3, PROM1, PRUNE1, PSAT1, PSMD4, PTGS1, PTN, PTPN13, PTPRN2, PYCR1, PYGB, RAB13, RAB31, RBCK1, RBFOX2, RECQL, RFC2, RGS1, RGS4, RNASE6, RNF128, RNF144A, RNF167, RPS4Y1,
RRAGC, RRAGD, RRS1, S100A10, S100A4, SAT1, SCGB1D2, SCGB2A1, SCP2, SCRN1, SCUBE2, SEC16A, SEC24D, SEL1L3, SELENOP, SEMA3A, SERPINA1, SERPINB2, SERPINH1, SEZ6L2, SHMT1, SLC15A2, SLC16A3, SLC27A3, SLC2A1,
SLC2A3, SLC34A2, SLC35D1, SLC44A4, SLC7A5, SLPI, SOBP, SOD2, SPINK1, SPINT2, SPTBN1, SQSTM1, SRPX, SSPN, SSR1, SST, ST6GALNAC5, STAT1, STC2, STEAP3, STON1, SUSD4, SYT17, TCF7L2, TCN1,
TDO2, TDRD3, TF, TFPI, TFPI2, TFR2, TGFBI, TIMM17A, TIMM9, TK1, TM4SF20, TMED2, TMEM14B, TMEM45A, TMEM47, TMT1A, TNFAIP2, TNFAIP6, TNFRSF11B, TNFSF10, TNNC2, TPBG, TPD52L1, TPI1, TPM4,
TPO, TRAF3IP2, TSPAN13, TSPAN4, TSPYL1, TUBA4A, UAP1, UBB, UBE2S, UBXN1, UGCG, UTP14A, VAT1, VCAN, VWF, WDR19, WFDC2, WNT5A, XBP1, YIPF5, YWHAE, ZFAND5, ZFP36L1, ZFP36L2, ZNF211,
ZNF277, ZSCAN18

Set: MTOR CPC014 ASC 24H:BRD-K94294671-003-01-3:10
